CPC012 PC3 6H-BRD-K82837433-10.0
Homo sapiens, Enrichr library LINCS L1000 Chem Pert

Set type: genes differentially expressed after treatment with a drug or compound
Resource: https://clue.io/

Up-regulated or higher (26):
IKBKE, FLJ42627, BRCA2, FOXJ3, ASH1L, BIRC2, AKT1, C5, ADH5, ATP11B, PTMA, HLF, DNAH3, GHR, EPS8L1, HNF4G, CIB2, ITGA2, ASGR2, APOC4, DDX19A, TANK, GRN, ANO10, RAP1GAP,
APOE

Down-regulated or lower (31):
- ACSBG1 (acyl-CoA synthetase bubblegum family member 1)
- ANXA2P1 (annexin A2 pseudogene 1)
- CDC42 (cell division cycle 42)
- COPS7B (COP9 signalosome subunit 7B)
- COPZ1 (coat protein complex I subunit zeta 1)
- DYNLT3 (dynein light chain Tctex-type 3)
- HSPA13 (heat shock protein family A (Hsp70) member 13)
- HSPG2 (heparan sulfate proteoglycan 2)
- HTR5A (5-hydroxytryptamine receptor 5A)
- HUNK (hormonally up-regulated Neu-associated kinase)
- IGF2BP2 (insulin like growth factor 2 mRNA binding protein 2)
- IL6ST (interleukin 6 cytokine family signal transducer)
- JAG1 (jagged canonical Notch ligand 1)
- KCND3 (potassium voltage-gated channel subfamily D member 3)
- KRT10 (keratin 10)
- LMX1B (LIM homeobox transcription factor 1 beta)
- LRTM1 (leucine rich repeat transmembrane protein 1)
- MPP3 (MAGUK p55 scaffold protein 3)
- MVB12B (multivesicular body subunit 12B)
- NRIP3 (nuclear receptor interacting protein 3)
- PGRMC1 (progesterone receptor membrane component 1)
- PKLR (pyruvate kinase L/R)
- PRPF18 (pre-mRNA processing factor 18)
- SEC61A2 (SEC61 translocon subunit alpha 2)
- SIGLEC8 (sialic acid binding Ig like lectin 8)
- SNTB2 (syntrophin beta 2)
- SPICE1 (spindle and centriole associated protein 1)
- TAOK2 (TAO kinase 2)
- WNT7A (Wnt family member 7A)
- WSB2 (WD repeat and SOCS box containing 2)
- ZNF10 (zinc finger protein 10)
